# Mir-133B Slow Duchenne Muscular GSE156267 1

Organism: Mus musculus
Source: Enrichr library RNAseq Automatic GEO Signatures Mouse
Set type: genes differentially expressed between conditions of a GEO RNA-seq study

Up-regulated or higher (250):
Dhx33, Pcdhga4, Slfn5, Nova2, Gm42715, Ptbp3, Zfp991, Slc20a1, Nr4a3, P2ry10b, Tmco6, Nipsnap1, Slc9a4, Prkcg, Rxfp1, Bloc1s2-ps, Slco5a1, Itga6, Cbx4, Piwil2, Zbtb32, Zfp800, Tppp, Ackr4, Hopx,
Cfap91, Pomt2, Kctd7, Vcl, Fam161b, Slc30a4, Arhgap26, Gm5479, AW551984, Vegfd, Zfp937, Abcc1, Slc4a7, Celf2, Gm12346, Unk, Rgmb, Snip1, Garnl3, Klf10, Itga9, Gm21560, Zbtb3, Slc7a1, Zfp275,
Cd93, Serinc4, A930033H14Rik, Npr1, Lpp, 5730507C01Rik, Zfp966, Uprt, Nr6a1, Klf13, Gbp4, D2hgdh, Gm14494, Gapdhrt2, Appbp2, Gm43064, Tnks, Pcdhga10, Ercc6l, Ccnt1, Gstk1, Ciart, Zxdb, Gm18716, Mettl15,
Tbc1d10a, Gm29216, S100a16, Satb2, Pagr1b, Zbed6, Atp5mj, Ifi203-ps, Hs2st1, Nfix, Elovl7, ADSS, Gm3383, Rflnb, Prkce, Gm7816, Gask1b, Gapdh, Son, Zgrf1, Vma21, Rasal2, Mob3a, Cald1, Greb1,
Mgat4a, Ramp2, Prkar1a, Ets1, Slc35g1, Ctnnd1, Grk1, Zfp462, Gnb4, Stx3, Nrp2, Gramd1c, Gm44958, Atcay, Adam22, Slc35e3, Foxn2, Gm3194, Sh3bgrl, Adamts20, Kat7, Nkain2, Mzf1, Rps6ka6, Rab43,
Abhd18, Fam120c, AW146154, Smpd3, Plcxd2, Cnr1, Fam78a, Gm3005, Mtr, Mrm1, Atxn3, Zbtb9, Dpysl2, Neu2, Naf1, Ube2j1, Zbtb26, Pign, Unc119, D830030K20Rik, Gpc6, Ttc39b, Gm44821, Mrpl37, Rp1,
Sytl4, Gm9903, Myo1b, Slc35f1, Laptm4b, Crybg2, C730034F03Rik, Gm9742, Il17rd, Rbms3, Gm10033, Zfp1007, Glipr2, Tgm2, Kremen1, Shisa4, Zfp385a, Pcdh19, Zfp626, Rpl10a-ps1, Gfra2, Gm10481, Cd59a, Capns1, Cd200l1,
Lrrc8a, Spata31e3, Srr, Cdk14, Exoc3l4, Gdnf, Rhoa, Tm7sf2, B3galt1, Fam117b, Zbtb16, Spsb4, Sema3e, Il5ra, Gm3173, Garin5a, H2-M3, Chrna4, Tbkbp1, Ufc1, Lnpep, Actg1, Fam177a, Hmgcr, Kcnc1,
Pde3b, Slc6a1, Pak3, Gm18537, Tspan2, Ackr5, Dennd10, Gm9726, Gapdhrt, Prrg3, Dusp4, Zfp960, Tmem254, Zkscan3, Mcf2l, Spaca7b, Hcfc1, Rasgef1c, 1700024J04Rik, Aacs, Gm12537, Gm2308, Gvin4, Dph1, Plxna4,
Gvin1, Gm4654, Atp2b4, Brap, Tmx4, Focad, Gstcd, Rps24-ps3, Atpaf2, Nlrp10, Gm21769, Rab9b, Sema6b, Zc3h12a, Zbtb37, Tfap4, Maml1, Zbtb21, Zc3h12c, RP24-560O24.2, Rassf1, Tmem25, Wipf2, Igip, Unc13c

Down-regulated or lower (250):
2310061I04Rik, Aamdc, Aarsd1, AC182748.3, Adh5, Adprs, Aebp1, Aifm1, Aim2, Ak6, Akap8l, Ambra1, Anapc13, Ankrd11, Arhgap30, Atg101, Atp5pd, Bcas2, Bok, Brf2, Bsg, Btf3, C1qtnf2, Cav3, Cbr2,
Cc2d1a, Ccdc124, Ccdc90b, Ccm2, Cct2, Cct5, Cct7, Cdc45, Cep290, Cetn2, Cfap298, Cfd, Cfdp1, Chmp4b, Cisd1, Cks1b, Clu, Cnot3, Commd1, Cryab, Csnk2b, Cst3, Cyp2u1, Ddi2, Ddrgk1,
Deaf1, Dhx16, Eef1b2, Eef1d, Eif2b1, Eif3g, Eif3i, Eif4a-ps4, Elob, Ergic3, Faf1, Fam120b, Fam149b, Fam174c, Fbp2, Fis1, Fkbp2, Flot1, Fnta, Foxs1, Fra10ac1, Fth1, Gadd45a, Gadd45g, Gar1,
Gemin4, Gid8, Glrx5, Gm10163, Gm11914, Gm12693, Gm19807, Gm21972, Gm28635, Gm29718, Gm3252, Gm4332, Gm4724, Gm5499, Gm6560, Gm6565, Gm8186, Gm9794, Gnptg, Golga5, Gper1, Grpel1, Gstm5, Gtf2ird1, Hnrnpc,
Hpse, Hrct1, Hsd17b12, Ift20, Ift38, Ik, Impdh2-ps, Kars1, Kif14, Leng1, Lgr5, Map3k15, Mdh1, Med15, Med4, Med9, Mif4gd, Mlycd, Mrpl12, Mrpl13, Mrpl18, Mrpl21, Mrpl52, Mrpl55, Mrps7,
Mrto4, Psap, Mtfp1, Mybbp1a, Myh13, Nde1, Ndfip1, Ndrg2, Ndufa5, Ndufa9, Ndufb10, Ndufb9, Ndufs7, Ndufv2, Nedd8, Nos2, Npm1, Nrbp2, Ntpcr, Nudt9, Oard1, Ociad2, Otog, Otud3, Ovol1,
Pam16, Parl, Pcdhgb8, Pcsk6, Pdap1, Pdcd5-ps, Pdlim7, Pdrg1, Pdxdc1, Pgk1-rs7, Pik3r2, Pkhd1l1, Plcg2, Plekhj1, Ppa1, Ppp1ccb, Ppp1r8, Prkag1, Prxl2b, Psen2, Psma2, Psma7, Psmc1, Psmc5, Psmd4,
Pstpip2, Ptges3-ps, Pxmp2, Pycard, Rab24, Rbm17, Rbm43, Recql, Rilpl1, Snurf, RP23-145I16.3, RP23-74O12.8, Rpl14-ps1, Rpl22, Rpl26, Rps18, Rps27a, Rps3a1, Rps6, Rps6ka1, Rps6kb2, Rrp7a, Rsph3b, Rtl8b, Ruvbl1,
S100a1, Sash3, Scnm1, Scpep1, Sfr1, Slc31a2, Snapc2, Snapc5, Snx3, Sod1, Spata31e4, Spi1, Srp14, Stoml2, Stx4a, Stxbp2, Sv2c, Syf2, Thyn1, Tmem35b, Tnni2, Tnnt3, Tpgs1, Tpt1, Trappc2l,
Trim45, Trmt1, Trmt112, Tsnax, Tubg1, Txndc17, Tyw3, Uaca, Ubb, Ube2s, Ube2v1, Upf3b, Use1, Usf2, Vps25, Vps9d1, Vti1b, Xrcc6, Zbtb17, Zcchc17, Zfp622, Zfp677, Zfyve19, Znhit1, Znrd2

Study: GSE156267
